ST-4034917
Homo sapiens, Enrichr library LINCS L1000 Chem Pert Consensus Sigs

Set type: genes differentially expressed after treatment with a drug or compound
Resource: https://maayanlab.cloud/sigcom-lincs/#/Download

Up-regulated or higher (247):
ABCC1, ABLIM1, ACAT2, ACKR3, ACOT9, ADA, ADD3, ADM, AGPAT5, ALCAM, ALDH1A3, ALDH3A1, ALOX5, ALOX5AP, AMPD3, ANXA3, APOA1, APOA2, APOB, APOC2, AREG, ARHGDIA, ARHGDIB, ARMCX2, AXL,
BIRC3, BPHL, BST2, BTG1, BTG2, C7, CCDC47, CCDC86, CCL20, CCNB1, CD27, CD40, CD93, CDC20, CDCA4, CDH6, CHMP4A, CHST15, CHST2, CLEC2B, CLEC5A, COCH, COL18A1, COL4A5, COL4A6,
COL6A2, COMMD8, CORO1A, CREB1, CREB3L2, CRELD2, CRK, CSGALNACT1, CXCL1, CXCL8, CYP1A1, CYP4B1, DAPK1, DCK, DEFB1, DEPP1, DIO1, DIPK1A, DNTTIP2, DPEP1, EDN1, EIF1AY, EIF3E, ELK3, EMP3,
ESD, EXOSC4, F2R, F2RL1, F3, FABP5, FAM107A, FERMT1, FGFBP1, FNDC3B, FOXF1, FST, G3BP2, GEM, GJA1, GPRC5A, GPX3, GRK5, GSDME, GSTM3, GUCY1A1, HEBP1, HELLS, HERC5, HEY1,
HGSNAT, HMGCS1, HNRNPA2B1, HNRNPD, HS3ST1, HSD17B12, ICAM2, ID3, IER3, IFI16, IFI27, IFI44L, IFIT1, IKZF1, IL1A, IL1B, IL27RA, IL4R, IL7R, IMPA1, INHBA, INPP5A, INPP5F, INTS6, IRF9,
ISG15, ISG20, ISOC1, ITPKB, JAG1, KCNJ15, KDM5D, KIF14, KLF9, KRT13, L1TD1, LAMC2, LAMP3, LAMP5, LCK, LEPROT, LMCD1, LMO4, LRRC32, LSP1, LTB, MATN2, MID1, MMD, MMP10,
MRPS16, MRPS28, MT1E, MTERF3, MX1, MYD88, MYH10, NCK2, NMB, NUDT9, NUP85, OLFM1, OPHN1, P3H2, PAPOLA, PCTP, PEG3, PGAM1, PGF, PID1, PIP4K2A, PITPNC1, PLAC8, PLIN2, PLPP1,
PNOC, PPP2R3C, PRKCQ, PRTN3, PSMB8, PTHLH, PTP4A3, PTPN7, RAB21, RAB4A, RAMP2, RAPGEF5, RASSF2, RBM34, RBP1, RDH11, REG1A, REG3A, RGCC, RGS5, RPL36AL, RPS4Y1, SAT1, SDC2, SDS,
SEC62, SELENOW, SERINC5, SERPINA1, SERPINA3, SERPINB9, SH3TC1, SINHCAF, SLC35E3, SLC39A14, SLC39A4, SMARCA1, SMCO4, SMURF2, SOBP, SPOCK2, STC1, STOM, STXBP2, TCF21, TCL1A, TERF2, TGFBI, TGFBR3, THBD,
THBS1, THBS4, TKTL1, TM9SF3, TMBIM1, TMED5, TMEM100, TNFAIP3, TNS3, TOR1A, TP53BP1, TP53I3, VRK1, WBP1L, ZBED2, ZBTB16, ZC3HAV1, ZDHHC6, ZEB1, ZHX2, ZMIZ1, ZNF706

Down-regulated or lower (245):
LGALS4, FOXC1, ACSL1, LUM, UNC13B, IMPA2, CALML5, AGR2, POSTN, CXCL13, ATF3, DNAJC6, CAST, SERPINH1, SATB2, ATP6V0D1, TSEN34, DUSP2, CHAC1, SYNM, ACVR1B, IRF4, ANK2, MFAP3L, LARP4,
IFRD1, CEMIP, FABP7, CTSK, DDIT3, FUCA1, SEMA3C, PLXNA1, SCPEP1, KLHL21, BSCL2, TNIK, LIMD1, AKR1C3, HSPA6, SUPV3L1, OGT, POF1B, GRIA2, MFAP5, SSPN, HSPA1A, S100A10, CDH2, MOCOS,
ERP29, DSP, CXCL9, TPD52L2, S100A9, MUC5B, SLC39A6, ATP6V0A1, GAS1, ADAMTS5, TBC1D16, PIK3C2B, DNAJB6, PMP22, MCOLN1, GDF15, MLXIP, IFT81, DHCR24, JUP, HMOX1, NRDC, SLC1A3, BLVRB, GALNT12,
FCGR3B, DHCR7, SMPDL3A, CRISP3, KCNN4, KRT15, FCGR2B, PSMD9, C1QB, RGS3, CHL1, CADPS2, PAN2, SORT1, PKM, GLUL, PDZK1IP1, SYT1, ABCC3, MLF1, TPBG, ALDOA, PLD3, CHI3L1, DNAJC12,
RPIA, NPRL2, EGR3, CCL4, GOLGB1, HMG20B, ELOVL4, LRP12, ATP1A1, LAMB2, AMPH, IFI30, GABRP, MMP9, KRT23, CHN1, LMNA, AZGP1, CD163, S100A7, MLPH, VPS13A, UBQLN2, CTSA, PDE4DIP,
RARRES1, CDK5RAP1, ME1, DCN, FAP, CEBPB, BAG1, QPCT, SYNGR3, TRIB2, APOD, OSER1, JMJD6, TPD52L1, ZNF711, LRRC15, VCAM1, PPIP5K2, FADS3, PIP, CITED2, TUFT1, NUPR1, HSPA9, PCNA,
FLNB, HACD3, MYO6, HSF2, CCL18, S100P, SS18L1, BUD31, S100A12, MAMLD1, TCN1, C1QA, SRGN, NR4A2, RRAGD, BBOX1, GRAMD1C, GADD45B, EGR2, LPIN1, SCYL3, MAP7, NDUFV1, CACNA1D, MS4A6A,
TRAF5, TIMM17B, ETHE1, NRCAM, KLHDC3, SNRNP200, DCTN4, PSMD3, GREM1, DLG3, IQCB1, PLXNC1, NR1H3, NLGN4X, CPD, SLC12A2, MGAT4B, RAD9A, FAR2, PHGDH, CCL8, ZEB2, INPP4A, KIF1B, LY6E,
DYNLT1, ADO, SCGB1D2, SCGB2A2, SDC3, GAPDH, ASNS, GPI, PLCB1, MNDA, F13A1, PERP, GOLM1, ATP6AP1, IER5, HMGCS2, CD200, PIK3R1, PSAT1, CXCL12, TOB1, SCARB2, G6PD, CTNND1, HLA-DPB1,
NAPA, FOXO4, C2, IRS2, NNMT, IRX5, LTF, S100A8, BHLHE41, TRAPPC3, COL3A1, RGS2, CLIC4, RBM6, MAFB, GAB2, ADCY1, S100B, AP2S1, PYGB
